Organism: Homo sapiens
Source: Harmonizome dataset LINCS L1000 CMAP CRISPR Knockout Consensus Signatures
Set type: gene perturbation
Association: gene-gene associations by differential expression of gene A following perturbation of gene B
Measurement: gene expression by L1000 assay

Increased expression (248):
DNAJA3, MT1G, IKZF1, MAGEA3, MT1E, GREM1, H1-2, CXCL10, ARHGAP29, LSM5, SCGB1D2, CXCL9, GNG11, HSPB1, AMIGO2, NEAT1, SCGB2A1, ADIRF, MT1F, ARNT2, IGFBP5, CXCL11, LY96, NUPR1, ISG20,
SLC30A1, CCL19, HOXC6, SCGB2A2, VCAM1, CD44, MT1H, LOXL2, NPY1R, EIF5A, H2AC6, MT1X, PLA1A, CD40, DYNLT1, TMT1A, APOBEC3G, GMPR, SECTM1, CA2, DCPH1, PRKAR2B, IDO1, UCP2, TNFSF4,
E2F2, RPS27L, SNAP29, VAMP1, CD55, NT5E, SMURF2, SNAP23, BIRC3, GBP1, PLAAT4, HHEX, ABCC4, MT1HL1, AQP1, NNMT, GPX1, CCL8, PLAAT3, SPP1, FZD6, SERPINA1, HSPA6, COL15A1, SST,
EPS8, GCH1, PLOD2, LDOC1, ALOX5, ZFAND6, HBZ, GPNMB, F5, LIMS1, HSPA1A, HLA-DOB, HOXB2, AKR7A2, ADAM9, ATP6V1D, KDM6A, JCHAIN, MAGEA12, SERPINB9, MT1M, MT2A, MAP3K7CL, RSAD2, ERGIC2,
GNG10, SLC6A8, CCL20, REG1A, IGF2BP3, DCLK1, ASS1, NRGN, KLK5, RWDD1, KRT8, SCNN1A, TIMP1, KAT2B, PDGFRL, COL10A1, MX2, MMP11, MEOX1, NUP58, TXLNA, PTGER3, SOD2, STK39, SOCS1,
DDX42, ITIH5, CIAO3, HLA-DMB, TCL1A, FKBP1B, MAGEA1, ACKR3, RGS4, CD200, SHC1, UGCG, POU2AF1, LAMP5, TCF12, TFF3, FIS1, APOB, STAG3, VAMP5, PDE10A, FGFR2, CLIC2, RRAS2, RIPOR2,
ATP6V1B1, MDK, MAGEB2, BEX1, ESR1, H2BC12, SNAPC5, ASNS, ADGRG6, ERBIN, CKS2, RAP1GAP, TM4SF4, BST2, LY6E, CMAHP, AMMECR1, EMP3, R3HDM4, LEF1, CDC34, AADAC, CA12, GULP1, TMEM126B,
MFAP5, IFIT3, UQCR11, EGFL6, PGF, HOXB7, CASP4, EVA1B, CST6, IL6, SLC6A14, ADCY9, DDT, NUP43, IFI16, NSFL1C, SLCO3A1, EDRF1, TMEM106B, PTGS2, OFD1, PLXNC1, KLK7, TAF1D, TWF1,
HCRT, TBC1D9, HOXB6, SNX13, LAMC1, RAB38, SFRP1, OGT, EZR, S100A14, DAAM2, SNX10, TGDS, C1D, SLBP, CSF2RB, CCNL2, TFAP2C, PPFIA1, HSD17B2, EVI2A, ELK3, METTL5, SPOCK1, WTAP,
COMMD4, PTK2, HIC2, NAT1, MRPL18, WSB1, DRAM1, FGB, UXT, SPON2, LUM, POLG2, SSBP2, YIPF6, KRT18, ARPP19, PCLAF, GSTO1, DOCK9, LRRC17, KLK8, MRPL49, HELLS

Decreased expression (250):
LTF, FABP7, TARP, MAP7, SLC5A6, ALOX5AP, ZIC1, GPM6B, CTSZ, TNNC1, COQ8A, S100A7, SELENOP, ADO, MAP2K6, PADI2, GPM6A, S100A8, ACTA1, NEBL, HLA-DQA1, AUTS2, FERMT1, RNPS1, FXYD6,
TLR4, ACTC1, TARBP1, NFATC3, TTN, NDRG4, CES1, DIXDC1, NES, PCYOX1, FMO2, FAR2, SVIL, TUBB4B, ZFP36L2, CHD7, ACTA2, MARCKS, HIP1, GOT2, CORO1A, ABHD6, PTN, ALDH3A2, NELL1,
COG7, DACH1, EIF1AY, EGR2, CDH3, LAPTM5, ACP6, SLC47A1, MPDZ, ITGB2, CST7, PBX3, PRPF4, NR4A3, TPM4, TNNC2, CTSG, HACD1, SORBS2, CHGB, NDFIP1, IRF6, RFC2, PODXL, MGP,
LTA4H, ZNF274, SCAMP1, NR2F1, JAG1, SATB2, ANXA6, B4GALT6, HERPUD1, PDE4D, NRCAM, MYL1, FAIM, ZNF331, SH3BGR, SLN, ANGPT1, FHOD3, FAM107A, GDI2, TENT5A, FOXC1, DCUN1D4, YME1L1, CLIP2,
PLAUR, PTPRD, MAP1B, NDRG2, GGH, TUBB2A, EPB41L4B, DLD, ARID4A, CYP27A1, MYH11, GNA13, LMAN1, CNR1, FBXW2, NIP7, KLHL41, CKM, MPO, SEPTIN9, BHLHE41, TUBB3, LCP1, VLDLR, EXOC5,
ACAA2, KIF5C, NELL2, NR1D2, HSPA5, NDRG1, PTBP3, STUB1, SLC2A3, ATP8A1, PRKCA, ADORA2B, S100A9, PRKACA, OLFM4, STAT3, SLC26A2, FRS2, AKR1C2, SET, IL2RG, ABHD2, RPRD2, NCOR2, SIRT3,
USP14, SIK1, BCLAF1, KDM5D, PPP2R5E, FNBP1, SPRY2, PRUNE2, NEFH, SPOCK2, CNOT1, POPDC3, PPID, LGALS1, COCH, PAPSS1, SPINT2, WWTR1, TACC1, INAVA, PRKCQ, SRC, RCAN2, COPA, AGTPBP1,
CAPRIN1, HNMT, DLK1, PDE4B, CSRP3, GPR35, STAC, TACSTD2, CD74, MEF2C, PDLIM3, ABITRAM, CSTA, PNMA2, PROM1, SLPI, PRTN3, MB, RARRES1, SPRR3, MCOLN1, SNX7, KBTBD11, PCSK1N, TRIP13,
ZNF266, DUSP2, GFAP, AOC1, DZIP1, PER3, MYL11, PITRM1, LGR5, CD177, PON3, SLC7A5, SPINK2, HPGD, HNRNPA0, TPX2, FCN1, LEFTY1, CYB561, SRPRA, YWHAB, KIF21B, DCAF10, SETBP1, CHEK1,
NUDT9, PER2, SEMA4D, SASH3, PRPF8, TIMP4, OLFML2A, SGPP1, SLCO1B3, BRINP3, NR4A2, CDO1, TTC3, GCLC, FAM30A, SUN2, ZMYND11, CALB1, MSL1, NUDT21, TUBB2B, SERINC3, GYS1, ELN, TPM3

Set: BRCA1
breast cancer 1, early onset. This gene encodes a nuclear phosphoprotein that plays a role in maintaining genomic stability, and it also acts as a tumor suppressor. The encoded protein combines with other tumor suppressors, DNA damage sensors, and signal transducers to form a large multi-subunit protein complex known as the BRCA1-associated genome surveillance complex (BASC). This gene product associates with RNA polymerase II, and through the C-terminal domain, also interacts with histone deacetylase complexes. This protein thus plays a role in transcription, DNA repair of double-stranded breaks, and recombination. Mutations in this gene are responsible for approximately 40% of inherited breast cancers and more than 80% of inherited breast and ovarian cancers. Alternative splicing plays a role in modulating the subcellular localization and physiological function of this gene. Many alternatively spliced transcript variants, some of which are disease-associated mutations, have been described for this gene, but the full-length natures of only some of these variants has been described. A related pseudogene, which is also located on chromosome 17, has been identified. [provided by RefSeq, May 2009] (NCBI Entrez Gene Database, 672)
Link: https://ncbi.nlm.nih.gov/gene/672
